Organism: Homo sapiens
Source: Enrichr library LINCS L1000 Chem Pert
Set type: genes differentially expressed after treatment with a drug or compound
Resource: https://clue.io/

Up-regulated or higher (76):
PODNL1, PNLIPRP2, RFNG, EPHA3, DECR2, ATG9A, CFAP68, RRP1B, PRPF18, COL4A3, IGHMBP2, KAT7, CAPN10, BIRC2, NPBWR2, CTSZ, ESR1, IGF2BP2, P2RY13, PRPF4, ITGB3, PKP3, DICER1, GHR, APOE,
KDM4A, ASMT, CDKN2D, NR2F6, AKT1, AP1M2, ADH5, CEP68, ATAD2, NOTCH1, NPM1, PMPCA, CCND2, EID1, ST3GAL6, ALG12, ABCA4, SNHG20, GTF2H3, MOG, DHX9, COCH, IGFALS, PMP22, DPF2,
SYNRG, CEP97, CCDC25, TLCD3A, ERAL1, PPFIBP2, FASTKD5, EPS8, CAPN6, ARID4B, MACF1, DPYSL4, AASS, COLGALT2, EPHX2, IGF2R, PLCE1, PWP1, ARHGAP19, KHDRBS3, PAX4, RARB, PATJ, CREB3L1, GYS1,
PRY

Down-regulated or lower (35):
PHKB DTNA CACNA1I BABAM2 CLEC1B ATP2B2 BEND5 ACO2 GOLGB1 FGFR2 ASAP3 CD7 GPATCH8 CIB2 EXO5 ERBB3 WDR26 ICAM1 KIAA0040 TNFRSF4 FBN1 EIF1AX DAXX AP3S2 PTPRK
DDR2 XBP1 FYN NPC1 HAVCR1 ALDH18A1 CYSLTR2 CASKIN2 RETREG2 ALDOA

Gene list: CPC006 SW948 6H-arp 101-10.0
